BRD-K81418486_vorinostat_HEPG2_24_h_3.33_um
Homo sapiens, Harmonizome dataset LINCS L1000 CMAP Signatures of Differentially Expressed Genes for Small Molecules

Set type: small molecule perturbation
Association: gene-small molecule associations by differential expression of gene following small molecule perturbation
Measurement: gene expression by L1000 assay

Increased expression (70):
- ICAM1 (intercellular adhesion molecule 1)
- TCIM (transcriptional and immune response regulator)
- SLC2A3 (solute carrier family 2 member 3)
- CD55 (CD55 molecule (Cromer blood group))
- MLLT11 (MLLT11 transcription factor 7 cofactor)
- IFI6 (interferon alpha inducible protein 6)
- STOM (stomatin)
- SGCE (sarcoglycan epsilon)
- CD9 (CD9 molecule)
- MAPRE2 (microtubule associated protein RP/EB family member 2)
- ABCG1 (ATP binding cassette subfamily G member 1)
- F13A1 (coagulation factor XIII A chain)
- PERP (p53 apoptosis effector related to PMP22)
- ABCA8 (ATP binding cassette subfamily A member 8)
- SOX9 (SRY-box transcription factor 9)
- MAPKAPK3 (MAPK activated protein kinase 3)
- FRMD4B (FERM domain containing 4B)
- UCHL1 (ubiquitin C-terminal hydrolase L1)
- SPP1 (secreted phosphoprotein 1)
- DUSP6 (dual specificity phosphatase 6)
- LYPD1 (LY6/PLAUR domain containing 1)
- H1-0 (H1.0 linker histone)
- GCA (grancalcin)
- CDC42 (cell division cycle 42)
- SERPINB9 (serpin family B member 9)
- RPL38 (ribosomal protein L38)
- HMG20B (high mobility group 20B)
- MEGF9 (multiple EGF like domains 9)
- RPS11 (ribosomal protein S11)
- MVP (major vault protein)
- TM4SF1 (transmembrane 4 L six family member 1)
- ARMCX3 (armadillo repeat containing X-linked 3)
- RPL27A (ribosomal protein L27a)
- GPC3 (glypican 3)
- EZR (ezrin)
- SLC1A1 (solute carrier family 1 member 1)
- MTSS1 (MTSS I-BAR domain containing 1)
- TGFBR2 (transforming growth factor beta receptor 2)
- ID2 (inhibitor of DNA binding 2)
- MXI1 (MAX interactor 1, dimerization protein)
- ARHGEF3 (Rho guanine nucleotide exchange factor 3)
- 1060P11.3
- NEAT1 (nuclear paraspeckle assembly transcript 1)
- ARL6IP5 (ARF like GTPase 6 interacting protein 5)
- AKAP12 (A-kinase anchoring protein 12)
- BAMBI (BMP and activin membrane bound inhibitor)
- LIPA (lipase A, lysosomal acid type)
- WSB1 (WD repeat and SOCS box containing 1)
- ISOC1 (isochorismatase domain containing 1)
- TUBB2B (tubulin beta 2B class IIb)
- LRP10 (LDL receptor related protein 10)
- IFI27 (interferon alpha inducible protein 27)
- OAT (ornithine aminotransferase)
- OPHN1 (oligophrenin 1)
- FKSG49 (hepatocellular carcinoma-associated antigen HCA25b)
- EPB41L3 (erythrocyte membrane protein band 4.1 like 3)
- CTSV (cathepsin V)
- TCEAL9 (transcription elongation factor A like 9)
- GULP1 (GULP PTB domain containing engulfment adaptor 1)
- RBP1 (retinol binding protein 1)
- LTB (lymphotoxin beta)
- JUNB (JunB proto-oncogene, AP-1 transcription factor subunit)
- SIGLEC15 (sialic acid binding Ig like lectin 15)
- FXYD2 (FXYD domain containing ion transport regulator 2)
- CD52 (CD52 molecule)
- SNAP23 (synaptosome associated protein 23)
- ADD3 (adducin 3)
- SEC22B (SEC22 homolog B, vesicle trafficking protein)
- FOXO4 (forkhead box O4)
- RGL1 (ral guanine nucleotide dissociation stimulator like 1)

Decreased expression (37):
ADI1, AKT1, ATMIN, C1QBP, CA12, CCNA2, CCNB1, CCNB2, CD38, CDC25A, CXCL12, DLK1, EFEMP1, FOXM1, FXYD3, GREB1, IGFBP2, IRAK1, ITGAE, KCNE4, MAOA, MSMB, PLAGL1, PRC1, PUF60,
PXMP2, S100A8, SCUBE2, SELENBP1, SERPINA1, SNX7, SYNCRIP, TARP, TLE4, TNFRSF17, VCAM1, VCAN
